Organism: Homo sapiens
Source: Enrichr library HDSigDB Human 2021
Set type: gene signatures collected for Huntington's disease research
Resource: https://www.hdinhd.org/

Genes (451):
DAB1 GRIN2C NAT8B H2BC11 MAPK12 CAP1 SOCS3 RTN4R UGT1A10 BCAN GPR83 FHL2 CACNA1H BACE2 TMED10 TUBB2A MAN1C1 NUPR1 TLCD1 DCXR TBC1D8 ACTA1 PCSK6 BMPR1B SWAP70
NLN PHKG1 CYP4F11 NSDHL ARAP2 ACAT2 FGF9 ARHGEF19 HEY1 KRTAP1-3 SLC17A7 KRTAP1-1 SFTPC REEP6 GGTLC2 LYNX1 PLK5 LSP1 WNT7B KCNC1 UGT1A8 ETNPPL CUX1 CA10 KCNIP2
THEM6 ITPKA CELSR2 CTXN1 P3H3 GFPT2 SLC7A10 TST NRN1L PLXDC1 MID1IP1 NEU2 DHCR7 PLPP3 NDP NTSR2 PAQR7 ABCB9 SLC1A2 BHLHE40 TNFSF13 SLC1A3 RYR1 NXF2B ACAA1
MT3 FADS1 CABLES1 PHYHIP SLC24A4 TNFAIP8 DIO2 CYP2J2 TMEM91 WFDC3 LRIG1 KLHL40 ADORA1 IL18 TIMP4 ZBTB7C MAPK4 MMD2 PLEKHO2 GAD1 CHI3L1 UGT1A6 AVPI1 SNORC TMEM47
CLMN TSPAN11 NECAB3 EFCAB6 CMTM5 ADGRB1 CLEC11A TRPM2 PDLIM1 NRGN NRARP HRH3 ZNF644 WNT8A CA11 PRSS23 ATP1A2 SMPDL3A SLC4A4 PYGM AK8 GP1BB PRMT8 ADCY9 SLC23A3
PVALB IL11RA RAMP1 DNAH1 MMP17 ZMYND8 TMEM176B UGT1A7 FAM181B MTHFD1L CPNE5 GSTM3 DNAI1 MYH3 IL33 DBP RETSAT CYP2D7 CD6 EFHD1 NXF2 PLCD1 G6PC1 SWT1 ING2
STK32C ERFE YJEFN3 DRD4 TMEM229A GRAMD2B RASL10A GJA1 ETV1 STARD4 FAM107A INF2 TESC CDK16 CDK5 PRDX6 PRSS3P2 LRP4 FXYD5 SCRT1 PLA2G7 ATP13A4 EPOR COPG1 SCARA3
CYP4F12 GSTM2 FADS2 DLGAP2 ST3GAL4 MEI1 LIN7B CLCN2 VAMP1 MXRA7 PRICKLE3 CTDSP1 SLCO1C1 KCNK4 SARS1 CHRM3 IGFBP4 TTYH1 CWH43 TMEM132C GLDC CATSPERZ ZFYVE21 EXT1 MSLNL
KISS1 STARD8 PRSS1 SYNE4 OR10A6 GLUL JPH4 SNAI3 THRSP ATP2A2 CXCL14 TSPAN17 ADAM23 PGAM2 ITPRID1 FBXW7 GSTM5 PBX1 EPHX2 TTC9B GUCY2GP EBNA1BP2 NR1D1 FSHR N4BP3
MYL4 ARMC9 AMHR2 F3 BAALC PACSIN3 PPP1R3C PPP1R1B SFRP1 UGT1A9 RNF144A METRN TSACC OTOF CPLX2 MTSS2 DIO3 HS3ST3B1 CLDN10 GRIK5 SYTL1 MYO1B HES5 COX6A2 FYN
URAHP SELENBP1 KCNK13 TMEM132D TLCD4 AGMAT TLNRD1 FST DKKL1 ALDOC GGT3P ARPP21 LZTS3 ABHD3 GRIN1 FGFR3 CRIP2 HSD11B1 KCNN1 DMKN APOE DDAH1 GGT1 TACC1 TAFA1
ATP12A SLC5A3 GPT CYP11A1 LFNG ACOT11 ALOX12B BMP1 PDYN ESRRB FARP1 GUCY1A1 CDC42EP4 CYP4F3 ARX MMEL1 SUSD2 RPE CAMKK2 PER1 TNFRSF25 CCDC3 ASPNAT EVA1A CBS
PRSS22 MAS1 SEC14L2 MLST8 CYP2D6 TNNC1 SEPTIN3 KCNH3 ACSF2 TMEM97 GGT2P LEMD1 SLC27A1 SEMA4A RHPN1 LYPD6 VSTM2A INPPL1 KASH5 LPCAT4 DGKZ ALDH1L1 LINGO1 CRHBP MFGE8
MGLL FJX1 USP2 SLC16A6 SCUBE1 HS3ST3A1 FAM78A TRIL NKAIN4 HHATL PSD2 BBLN NIM1K TUBB2B ACSS1 NPY SSBP3 AKT2 FERMT2 CD59 SYT12 RPL3L PBX2 CHRNA5 KCTD1
TMC7 GABRD GDPD5 PRKCB RGS11 FGFRL1 KRTAP1-4 KCNAB3 CHRD SPAG5 TMCO6 SLC9A9 DAZAP2 RPEL1 JDP2 FANCD2 SLC38A3 SLC7A4 FAM20A PYGB SLC6A11 FAM184B LYZL4 SEC14L1 NAT8
SST LUZP2 ERF SHISA4 PCSK2 JSRP1 MYH2 FAM53B ASRGL1 TUFM KCNJ16 CDYL TUBA8 ATP1B2 EEPD1 ME3 CBR3 STK17B ECI1 CACNA2D3 PRSS2 RGCC PTPRVP PLEKHA2 PCSK9
CABP1 CAMK2A STAC2 DDIT4L LIX1 IFT27 MVD PDE7B KCNK3 CRYBA2 ENTPD2 HJV TPBG UCP3 GGTLC1 LYNX1-SLURP2 NRN1 WFS1 TNNT1 RPH3A KRTAP1-5 SMPDL3B ARC RASSF2 CYP4F2
SLC39A10 GSTM1 TPCN1 DRC3 SOX21 PRSS3 AXL GGTLC3 ATP2A1 ZZZ3 NLK CARTPT RGS16 OTOP2 ACAA2 OBSCN ZHX2 GPR153 GPR37L1 ELFN1 CLCN1 LGI4 MTF1 TYRO3 ALDH6A1
PDGFB

Gene set: Genes Down-Regulated In Expression In Cortex Of 5 Mon R6/2 HD Mice GSE26317
Study: GSE26317
